# Zosuquidar

Organism: Homo sapiens
Source: Enrichr library LINCS L1000 Chem Pert Consensus Sigs
Set type: genes differentially expressed after treatment with a drug or compound
Resource: https://maayanlab.cloud/sigcom-lincs/#/Download

Up-regulated or higher (242):
ABHD4, ACSM3, ACTA2, ADAT1, ADD3, ADIRF, AGA, AK4, ALDH3A1, ALDH6A1, ALG5, AMACR, ANO10, ANXA1, APOLD1, AREG, ARL6IP1, ASNS, ASPA, ASS1, ATF4, ATG3, ATP5PD, ATRAID, BAMBI,
BEX4, BHLHE41, CADPS2, CAMK2N1, CCK, CCNG1, CD200, CD86, CDKN1B, CEBPB, CGRRF1, CHAC1, CHEK2, CHMP4A, CLDN8, CLIC4, COBLL1, COL10A1, COL11A1, CRABP1, CRIP1, CRYL1, CTSH, CYBA, CYP1B1,
DBI, DDIT3, DDIT4, DEPTOR, DOK5, DRAM1, DUSP22, EBP, EEF1D, EFCAB11, EFHD1, EHF, EIF1AY, EIF4EBP1, EIF5A, EMP2, ENPP4, EPHX1, EPS8, EREG, ERG28, ERGIC2, ERP44, EVI2A, EXOSC8,
FABP4, FADS1, FDFT1, FKBP11, FXYD2, GALNT12, GATM, GCA, GGPS1, GOLT1B, GPR137B, GPR183, GPX1, GPX4, GREM1, GSTZ1, HAT1, HERPUD1, HEXA, HEXB, HILPDA, HMGB3, HMGCS2, HSPA13, IFT27,
IGFBP2, IGFBP5, INSIG1, KCNJ15, KRT13, LAMP3, LEFTY1, LEPR, LIPA, LMBRD1, LY96, MAGED2, MAL, MAP2K5, MAPKAPK5, MAT2B, MCTP1, MDFIC, MDK, METTL5, MGP, MMD, MRPL58, MRPS16, MRPS33,
MS4A4A, MSMO1, MTHFD2, NDN, NETO2, NEU1, NMRK1, NPC2, NPY1R, NQO1, NT5E, NTRK2, NUP85, NUPR1, OLFM4, OLFML3, OPHN1, PADI2, PAIP2B, PATZ1, PCK1, PCK2, PDE1A, PDZRN3, PEBP1,
PEG3, PEX11A, PGD, PHF1, PHGDH, PHYH, PITPNC1, PLAAT3, PLAAT4, PLGRKT, PLIN2, PPARG, PRKCH, PRRG1, PRSS16, PSAP, PSAT1, PSMB8, PSMB9, PTGIS, PTPRD, PYCR1, QPRT, RAB33A, RARRES1,
RBM34, RCN1, RFC4, RNASE6, RNASEH2A, RNF130, RPL36AL, RPS4Y1, RRAGD, RWDD2A, RXYLT1, S1PR1, SAMSN1, SATB2, SCD, SCD5, SCRG1, SEPHS1, SERPINE2, SFRP1, SIRT5, SLAMF7, SLC2A10, SLC35A5, SLC3A2,
SLC7A11, SLC7A7, SPCS1, SPINT2, SRPRB, SSR4, STC2, STEAP1, STIMATE, STXBP2, SURF1, TBC1D9B, TECR, TF, TFPI, THBS2, THYN1, TIMM9, TMEM38B, TMT1A, TNFRSF17, TOMM20, TPBG, TRAPPC2L, TSC22D3,
UCHL1, UGT2B28, UPP1, UXT, VAT1, VAV3, VCAN, VPS35, WIPI1, XPOT, ZBTB18, ZDHHC4, ZFPM2, ZNF165, ZNF189, ZSCAN18, ZSCAN31

Down-regulated or lower (246):
PUDP, SERPINA5, GATA6, HSPA4L, MAGEB2, LIMA1, ELP1, GNAI1, AKAP13, CGA, POSTN, MAP7, CKB, FAM3C, MAST2, PPP2R1B, EIF1AX, ABCD3, DEGS1, PFKL, TUBB2A, PGGHG, DSC1, CITED2, TMEM45A,
SERTAD2, TTC39A, HABP2, ORM1, ACTN4, RAMP1, NRCAM, SOS1, PWP2, AHCYL2, PXDN, DDX39A, KCND3, SCAF4, RTN2, MTCL1, SSBP2, GNB2, FXYD1, ADARB1, PARP12, CARD10, ZNF185, AHNAK2, PRKD2,
EXT1, KRT16, DNTTIP2, GRAMD4, TCTA, CXCL1, TOB1, FLG, KRT14, PHB2, HIC2, MCL1, ABCG1, ELAC2, USP47, CYTL1, DGCR2, SEMA3C, TGFBI, PRPF3, GYS1, VNN1, PGC, CCL20, TCF4,
SLC39A6, SMTN, DLC1, CALML5, DLD, SELENOP, CP, CX3CR1, PAFAH1B1, MAP4K1, CYP2A6, TENT4A, PEG10, ID1, KRT2, LAMA4, ELOA, EIF3B, TMEM131, DHDDS, SON, NLRP2, ZEB1, PAEP, STAP2,
SMPDL3A, IL32, MAD1L1, AKAP9, BACH2, EZR, DDX3X, FAR2, PLXNA1, AKR1C3, DICER1, TMSB15A, COL4A5, TUBB2B, NOP56, GPRC5A, NFATC3, PSMD2, AKAP12, RELB, RFTN1, TNFRSF21, IKBKE, HLA-DQA1, CDS1,
SNCA, PAWR, COL4A6, COQ8A, JUNB, SERPINB7, HNRNPR, CPB1, NDNF, NVL, KRT1, CHORDC1, PI3, KRT6A, KLF10, SOCS1, TP53BP2, PHACTR2, CBFA2T3, KTN1, MAEA, PMM2, NOTCH2, KLC2, UPF1,
ANPEP, DMD, MICALL2, PON3, CXCL2, TNFSF10, CD55, AP1B1, PLXNB2, YTHDF1, ITGB1, P3H2, STK26, CDKN2A, KRT17, TFPI2, TASOR2, SLC2A1, FGA, BMP2, XAF1, NDRG1, CCDC86, PTGER4, ASL,
HLA-DPB1, MSMB, TENT5A, JUP, EDNRA, FRMD4B, JMJD6, YME1L1, UBE3C, SRD5A1, NOP2, CNN3, IGFBP1, AFG2B, KLK2, INSM1, NBPF10, PPP4R3A, NADK, ODC1, CHERP, STAM, NXN, FLNC, SVIL,
PTTG1IP, JAG1, PACSIN2, MED17, DUSP2, SIK1, ADGRL2, MICALL1, ARHGAP29, CXCL8, CAVIN1, LAMB3, MICAL1, C4BPA, TNFRSF25, NR3C1, UBE2G2, SDC2, FHL1, TYMP, KCTD12, PERP, GTPBP4, EFNB2, CIAO3,
BTBD3, RHOB, STUB1, TGM2, SMC1A, TAGLN2, LGR4, KDM6A, CUX1, CXCL13, TGFB2, MAOB, ELOVL4, CAV2, NAPA, RETREG1, HAL, NEFH, ISLR, CSRP1, NUSAP1
